Set: CPC006 A549 6H-nutlin-3-44.4
Species: Homo sapiens
Database: Enrichr library LINCS L1000 Chem Pert
Set type: genes differentially expressed after treatment with a drug or compound
Resource: https://clue.io/

Up-regulated or higher (153):
ACTG1, ADAP2, ADCY2, ADCYAP1, ADH5, AK2, AKAP13, AKR1B1, ALG12, AP2S1, APEH, APOE, ARHGAP33, ARHGEF3, ARID5B, ARL4A, ARMC1, ARPC2, ARSD, ASB4, ASMT, ASRGL1, ATP1A1, ATP2B1, ATP2C1,
AURKA, BCKDK, BCL10, C5, CA4, CACNG4, CACNG5, CARMIL1, CAV2, CBLL1, CCDC106, CCKAR, CCL25, CCR9, CD44, CDC14A, CDH3, CEP135, CEP72, CEP83, CETN1, CFH, CFLAR, CLCNKB, CLDN7,
CLN5, COL8A2, COPS3, COPS7A, COPZ2, CORIN, CPA2, CPD, CRBN, CROCC, CYP3A43, DCAF10, DDB2, DDX28, DDX31, DGCR6L, DLEC1, DPM2, DPYSL3, EDA, EDA2R, EDEM3, EI24, ELAVL2, EMC7,
EN1, ENC1, ERAP1, ESM1, EZH2, FAIM, FAM149B1, FAM163A, FBXL12, FERRY3, FFAR2, FGF5, FOXC2, FOXF1, FOXI1, FSCN1, GLP2R, GNL3L, GPR22, GZMA, HCG9, HDAC6, HDGFL3, HEBP1, HEMK1,
HLF, HLTF, HNF4G, HNRNPAB, HOMER2, HSD17B11, HYMAI, JPT2, JUN, KAT8, KAZALD1, KCNN1, KIF18B, KRT10, LAP3, LCN2, LMO4, LOX, MAIP1, MARS1, MNAT1, MVB12B, NEUROG3, NOS3, NOX4,
NPC1, NQO2, NRXN2, OAT, PHKB, PKLR, PLXDC1, PPARG, PPP1R14B, PRKAG2, RAD51C, REEP5, RFX1, SH3BP5, SLC27A3, SLC5A6, SNCA, SOX11, STXBP1, TAF4, TAX1BP1, TCERG1, TNK2, TRIM13, UBE2C,
UBQLN2, WASHC3, ZWINT

Down-regulated or lower (60):
- LMX1B (LIM homeobox transcription factor 1 beta)
- ARAP3 (ArfGAP with RhoGAP domain, ankyrin repeat and PH domain 3)
- PPAT (phosphoribosyl pyrophosphate amidotransferase)
- SATB1 (SATB homeobox 1)
- TRAPPC13 (trafficking protein particle complex subunit 13)
- FBXW4P1 (F-box and WD repeat domain containing 4 pseudogene 1)
- PAFAH1B3 (platelet activating factor acetylhydrolase 1b catalytic subunit 3)
- ELF1 (E74 like ETS transcription factor 1)
- CCL18 (C-C motif chemokine ligand 18)
- ALOX5 (arachidonate 5-lipoxygenase)
- HIF1AN (hypoxia inducible factor 1 subunit alpha inhibitor)
- DUSP3 (dual specificity phosphatase 3)
- DMC1 (DNA meiotic recombinase 1)
- PGAP4 (post-GPI attachment to proteins GalNAc transferase 4)
- C14orf93 (chromosome 14 open reading frame 93)
- GPLD1 (glycosylphosphatidylinositol specific phospholipase D1)
- SMC4 (structural maintenance of chromosomes 4)
- EPS8L1 (EPS8 signaling adaptor L1)
- NUS1P3 (NUS1 pseudogene 3)
- ADAM5 (ADAM metallopeptidase domain 5 (pseudogene))
- WASF3 (WASP family member 3)
- DEGS1 (delta 4-desaturase, sphingolipid 1)
- ERN1 (endoplasmic reticulum to nucleus signaling 1)
- APPBP2 (amyloid beta precursor protein binding protein 2)
- FXYD3 (FXYD domain containing ion transport regulator 3)
- ADCY1 (adenylate cyclase 1)
- ACTR5 (actin related protein 5)
- IKBKE (inhibitor of nuclear factor kappa B kinase subunit epsilon)
- SESN1 (sestrin 1)
- CNTLN (centlein)
- HROB (homologous recombination factor with OB-fold)
- BLMH (bleomycin hydrolase)
- EGFR (epidermal growth factor receptor)
- BMAL1 (basic helix-loop-helix ARNT like 1)
- GUCY1A2 (guanylate cyclase 1 soluble subunit alpha 2)
- RPN1 (ribophorin I)
- GPRASP3 (G protein-coupled receptor associated sorting protein family member 3)
- STAT5B (signal transducer and activator of transcription 5B)
- HESX1 (HESX homeobox 1)
- EED (embryonic ectoderm development)
- OXCT1 (3-oxoacid CoA-transferase 1)
- CAPNS1 (calpain small subunit 1)
- TMA16 (translation machinery associated 16 homolog)
- TIMM17B (translocase of inner mitochondrial membrane 17B)
- ELAVL4 (ELAV like RNA binding protein 4)
- IARS2 (isoleucyl-tRNA synthetase 2, mitochondrial)
- GYG2 (glycogenin 2)
- ASB1 (ankyrin repeat and SOCS box containing 1)
- SLC35F2 (solute carrier family 35 member F2)
- FLAD1 (flavin adenine dinucleotide synthetase 1)
- NGRN (neugrin, neurite outgrowth associated)
- PPWD1 (peptidylprolyl isomerase domain and WD repeat containing 1)
- RECK (reversion inducing cysteine rich protein with kazal motifs)
- LAMA3 (laminin subunit alpha 3)
- DHRS12 (dehydrogenase/reductase 12)
- CHL1 (cell adhesion molecule L1 like)
- CD320 (CD320 molecule)
- BCKDHB (branched chain keto acid dehydrogenase E1 subunit beta)
- CRB1 (crumbs cell polarity complex component 1)
- GARNL3 (GTPase activating Rap/RanGAP domain like 3)
